Organism: Homo sapiens
Source: Harmonizome dataset LINCS L1000 CMAP Chemical Perturbation Consensus Signatures
Set type: small molecule perturbation
Association: gene-small molecule associations by differential expression of gene following small molecule perturbation
Measurement: gene expression by L1000 assay

Increased expression (1):
- EPHB2 (EPH receptor B2)

Decreased expression (1):
NFKB2

Gene set: SA-1463838
